CPC013 HEPG2 6H-s1053-10.0
Homo sapiens, Enrichr library LINCS L1000 Chem Pert

Set type: genes differentially expressed after treatment with a drug or compound
Resource: https://clue.io/

Up-regulated or higher (123):
COCH CDY1 CYP4B1 HOXB8 COX7B PRAMEF11 ADAMTS7 IL12A DTX2 APAF1 GRM5 NPAS2 ITGA2B AP1S2 ZWILCH BIN3-IT1 CCL5 GFRA3 DICER1 IGFALS NOP14-AS1 MTCL1 IGF2R ZWINT ESYT1
ZNF10 PHC1 H4C4 BRCA2 PRAMEF12 ATP8B2 P2RY2 KRT31 ESR1 DKFZP434A062 GJB3 IKBKB GPALPP1 KCNQ2 ARMH3 CAPN9 CD163 IKBKE SNX6 CALCRL NOX1 GABRP CDKN2D CTNNAL1 ARHGAP22
TADA3 HUNK TFPI CBLL1 BRD3OS ETAA1 B4GALT3 ALDH3A1 ALDH3B1 SMAD3 NEDD4L ADCY9 PDIA5 ITPK1 ATP2B3 ALPK1 APOE CDC40 FEZ2 EID1 H4C6 GRN WFDC8 GAPDH ZXDB
ZBTB24 ATG5 CASKIN2 IGHM KHDRBS1 AP1S1 MAPKAPK2 TCP11L1 COX7A2 TMPRSS3 TAF6 ALG8 ABCA6 SMYD3 ABCB6 ATP6V0A1 BNIP3 SKP1 KCNAB1 GABBR1 PPP2R5D IDH1 CD47 DDX27 INHBE
ZSCAN5A ARHGAP19 EHMT1 IPO7 FUT1 CARMIL1 IL11RA TOX4 ACTL7A COL2A1 JMJD7 AURKB ACTL6B ABR INO80B NPR1 TBC1D1 TBC1D31 TCF3 KCNQ1 PSG3 KCNQ1DN ZSWIM1

Down-regulated or lower (48):
ADARB1 ADCY10 AGO2 AMIGO2 ANKRD36BP2 ARHGAP33 ARHGEF10 ATP2A3 ATP2B2 BAD BAHCC1 BCL7A BCR CENPC CEP290 CLEC7A CSGALNACT2 DR1 DTL EGFL6 EIF5A EML3 EXOSC2 FAM131B FKBP4
GULP1 HBB HEG1 HFE IGHM KLHL21 LPGAT1 MAU2 MRPL19 NALF2 PLP1 PLS3 PLXNA1 PRKAR1B PSMD10 RFX1 RFX5 SH3BP5 SLC22A1 TIMM9 TMCO1 YJU2 ZNF586
